LY-294002-5587
Homo sapiens, Harmonizome dataset CMAP Signatures of Differentially Expressed Genes for Small Molecules

Set type: small molecule perturbation
Association: gene-small molecule associations by differential expression of gene following small molecule perturbation
Measurement: gene expression by microarray

Increased expression (100):
ADAM22, ADARB1, APAF1, APBA3, APOLD1, ART1, BCL6, BMP8A, BNIP3L, BRF1, BTG1, BTN3A1, CALCOCO1, CALCR, CCDC28A, CCNG2, CD58, CDK12, CDK19, CHI3L1, CNOT3, COL1A1, DAB2, DDO, ECEL1,
EIF1AY, EPHX2, EPX, FABP3, FAXDC2, FFAR3, FLRT2, FSHB, FUT7, GLYR1, GRB7, GRM1, H2BC5, H3C10, HBP1, HNRNPD, HSD17B11, IFT27, IL22, ING4, IRS2, KANK1, KCNAB1, KLF7, KLHL24,
KRT2, KRT32, L3MBTL1, LIF, LINC00597, LPXN, LRP12, LYRM9, MARF1, MARK1, MIA3, MXD3, MXD4, NCKIPSD, NOVA2, OGA, OLFM1, PBXIP1, PCLO, PDE5A, PHF7, PLD1, PNRC1, POU2F2, PRKCE,
RECQL5, RIC3, RPS6KA5, RXRB, SDS, SERPINI1, SFI1, SGCD, SH3GL3, SNX1, STON1, SVEP1, TAL1, TBX6, TLR8, TNFRSF25, TTC38, TXNIP, UBXN1, YPEL1, YPEL5, ZFP64, ZNF3, ZNF362, ZNF862

Decreased expression (98):
- LIN7A (lin-7 cell polarity scaffold A)
- FSTL3 (follistatin like 3)
- PLCXD1 (phosphatidylinositol specific phospholipase C X domain containing 1)
- FAM169A (family with sequence similarity 169 member A)
- GJA1 (gap junction protein alpha 1)
- IRX4 (iroquois homeobox 4)
- WFDC2 (WAP four-disulfide core domain 2)
- HTR1E (5-hydroxytryptamine receptor 1E)
- IL4R (interleukin 4 receptor)
- LRFN4 (leucine rich repeat and fibronectin type III domain containing 4)
- P2RY2 (purinergic receptor P2Y2)
- MAP3K1 (mitogen-activated protein kinase kinase kinase 1)
- SMCO4 (single-pass membrane protein with coiled-coil domains 4)
- RANBP6 (RAN binding protein 6)
- POLR3F (RNA polymerase III subunit F)
- CCNE1 (cyclin E1)
- JMJD4 (jumonji domain containing 4)
- CHAC1 (ChaC glutathione specific gamma-glutamylcyclotransferase 1)
- FBXO22 (F-box protein 22)
- HOXA4 (homeobox A4)
- GBP2 (guanylate binding protein 2)
- MAGEF1 (MAGE family member F1)
- RAB11FIP5 (RAB11 family interacting protein 5)
- PUS1 (pseudouridine synthase 1)
- METTL2B (methyltransferase 2B, tRNA N3-cytidine)
- MICALL2 (MICAL like 2)
- SNAPC2 (small nuclear RNA activating complex polypeptide 2)
- KCNF1 (potassium voltage-gated channel modifier subfamily F member 1)
- GRWD1 (glutamate rich WD repeat containing 1)
- NXPH4 (neurexophilin 4)
- TARP (TCR gamma alternate reading frame protein)
- FJX1 (four-jointed box kinase 1)
- PRMT7 (protein arginine methyltransferase 7)
- FAM30A (family with sequence similarity 30 member A)
- RASSF8 (Ras association domain family member 8)
- ACSF2 (acyl-CoA synthetase family member 2)
- RNF2 (ring finger protein 2)
- POLR1G (RNA polymerase I subunit G)
- AEN (apoptosis enhancing nuclease)
- SALL2 (spalt like transcription factor 2)
- ADRA2C (adrenoceptor alpha 2C)
- CGREF1 (cell growth regulator with EF-hand domain 1)
- SIGIRR (single Ig and TIR domain containing)
- PPAN (peter pan homolog)
- RGS19 (regulator of G protein signaling 19)
- RPAP1 (RNA polymerase II associated protein 1)
- MATK (megakaryocyte-associated tyrosine kinase)
- NFE2L3 (NFE2 like bZIP transcription factor 3)
- MC1R (melanocortin 1 receptor)
- MAPKBP1 (mitogen-activated protein kinase binding protein 1)
- CCDC86 (coiled-coil domain containing 86)
- SPHK1 (sphingosine kinase 1)
- ZNF668 (zinc finger protein 668)
- NES (nestin)
- CCNO (cyclin O)
- LIG4 (DNA ligase 4)
- MAP6D1 (MAP6 domain containing 1)
- EGR3 (early growth response 3)
- TICAM1 (TIR domain containing adaptor molecule 1)
- ATG16L1 (autophagy related 16 like 1)
- ZCCHC10 (zinc finger CCHC-type containing 10)
- TBX19 (T-box transcription factor 19)
- PARP12 (poly(ADP-ribose) polymerase family member 12)
- CTPS1 (CTP synthase 1)
- CCDC9 (coiled-coil domain containing 9)
- HIRA (histone cell cycle regulator)
- CA5BP1 (carbonic anhydrase 5B pseudogene 1)
- RRS1 (regulator of ribosome synthesis 1)
- TMPRSS3 (transmembrane serine protease 3)
- SERPINE2 (serpin family E member 2)
- PHLDA2 (pleckstrin homology like domain family A member 2)
- BMP4 (bone morphogenetic protein 4)
- GLS2 (glutaminase 2)
- ACADSB (acyl-CoA dehydrogenase short/branched chain)
- BFSP1 (beaded filament structural protein 1)
- UTP18 (UTP18 small subunit processome component)
- LY6D (lymphocyte antigen 6 family member D)
- P2RY6 (pyrimidinergic receptor P2Y6)
- EIF5A2 (eukaryotic translation initiation factor 5A2)
- SUSD4 (sushi domain containing 4)
- SGK1 (serum/glucocorticoid regulated kinase 1)
- COA7 (cytochrome c oxidase assembly factor 7)
- NIP7 (nucleolar pre-rRNA processing protein NIP7)
- NOL6 (nucleolar protein 6)
- KCTD20 (potassium channel tetramerization domain containing 20)
- TMEM209 (transmembrane protein 209)
- CEBPA (CCAAT enhancer binding protein alpha)
- HEATR3 (HEAT repeat containing 3)
- BGLAP (bone gamma-carboxyglutamate protein)
- SLC44A1 (solute carrier family 44 member 1)
- ATP8B2 (ATPase phospholipid transporting 8B2)
- ADORA2B (adenosine A2b receptor)
- MIR22HG (MIR22 host gene)
- GNAZ (G protein subunit alpha z)
- ERN2 (endoplasmic reticulum to nucleus signaling 2)
- PGBD5 (piggyBac transposable element derived 5)
- CORO1A (coronin 1A)
- GCNT1 (glucosaminyl (N-acetyl) transferase 1)
